Gene list: methotrexate DB00563 human GSE41831 sample 2601
Species: Homo sapiens
Database: Enrichr library Drug Perturbations from GEO
Study: GSE41831
Set type: genes differentially expressed after treatment with a drug or compound
Resource: http://www.ncbi.nlm.nih.gov/geo/

Up-regulated or higher (279):
ABCC4 ABCG1 ABLIM3 ADRA2A AKAP19 ALOX12 ANXA3 AQP10 ARRDC4 ASAP2 ASRGL1 AURKC BABAM2-AS1 BACE2 BAP1 BIK BMX BOD1L1 C19orf33 C1orf198 CARNMT1 CCDC180 CCR3 CCR9 CD101
CD151 CD163 CEACAM8 CES1 CHAC2 CKAP4 CLC CLEC5A CMTM5 COL18A1 COL6A3 CORO1C CPA3 CPNE5 CR1 CRISP3 CSF2RB CTNNAL1 CTTN CXCL5 CXCL8 CYB5D1 DAPK1 DCLRE1B DDX11
DDX3Y DEPDC7 DHRS9 DMTN DSC1 DSC2 EEF1AKMT3 EGF EHD3 EIF2AK1 EIF4G1 ELANE ELMO1 ELOVL7 EPB42 F13A1 FAM124B FAXDC2 FCRL5 FHL1 FIP1L1 FLJ00290 FNBP1L FZD6 G0S2
GCSAML GGTA1P GLYATL2 GMPR GNAZ GP5 GP6 GP9 GPR34 GPRC5D GRAP GRB14 GSTM1 GSTM2 GSTM3 GTPBP2 GTSF1L H2BC21 HBG2 HBQ1 HP HPR HPSE HRH4 HSP90B1
HTATSF1P2 IER3 IFT88 IGLC7 IL13RA1 IL18 IL7 INAFM2 IRS1 ITGA2B ITGB3 JADE3 JAM3 JUN JUNB JUP KCNN4 KCTD20 KDM5D KRT1 KRT72 LAMP5 LAPTM4B LGALSL LINC00339
LINC00852 LINC01347 LOC100130938 LOC100233156 LOC100287927 LOC100505697 LOC100506476 LOC100507525 LOC100510224 LOC220729 LOC285181 LOC285835 LOC346887 LOC389834 LOC642236 LOC642846 LOC644450 LOC646470 LOC728445 LOC730961 LRIF1 LRRC37A4P LTBP1 LY6G5C LYZ
MAFIP MANSC1 MAP7 MCAT MEST MGAM MGLL MIX23 MLPH MMRN1 MORC2 MPIG6B MS4A2 MS4A3 MTMR3 MXI1 MYL9 MZT2A NAP1L3 NEFL NET1 NEUROD4 NID1 NLRP12 NRGN
NSG1 NUAK2 NUCB1 NUF2 OR2W3 OR4D2 ORMDL3 OVOS2P PADI4 PARM1 PARVB PAX8-AS1 PBX1 PDIA5 PEAR1 PF4V1 PLA2G4A PLAAT1 PLD6 PLEC PLEK2 PLOD2 PPIF PPP1R14A PRB1
PRELID3B PRG4 PRKAR2B PRKXP1 PROS1 PRPF6 PRUNE1 PTGS1 PTX3 R3HDM4 RBPMS2 RHOBTB1 RIC3 RNF175 ROBO1 RPS27A RPS4Y1 S100B S100P S1PR3 SAMD13 SAXO1 SCRG1 SEC14L5 SELP
SERPINB2 SESN3 SGMS2 SH3BGRL2 SIGLEC5 SIRAL2 SIRPB2 SLC24A3 SLC2A3 SLC35D3 SNCA SNHG17 SNHG9 SNORA28 SNORA72 SPOCK1 SPX ST20 ST6GALNAC1 STON2 STRN4 SUPT6H TBC1D10B TCEA3 TCN1
TEC TEKT4P2 TGFB1I1 TGM5 TMEM158 TMEM185AP1 TMEM45A TNF TNNT1 TP53I3 TPM1 TRBV27 TRIM58 TRIOBP TSNAX-DISC1 TTC7B TXLNGY UAP1L1 USP3-AS1 USP46 USP9Y VARS1 WASF3 WLS XK
ZNF480 ZNF532 ZNF57 ZNF711

Down-regulated or lower (321):
RC3H1, HERC2P3, LOC348162, KANSL1, LINC00926, LOC100508591, NHLH1, FASLG, BEGAIN, LOC153682, OASL, RNF43, APOBEC3G, JCHAIN, KLRD1, LOC100134445, CD48, HPGD, LOC200772, CEP192, SLC7A10, LOC149401, HAND2, APOBEC3A, PRO1082,
ACCS, PSPH, PRDM1, ZNF703, CCL2, SH2D1B, LOC151174, IGLL3P, CD8A, KLRC4, IL18R1, CCR5, CCL8, DUSP2, CA2, LRRC37A2, PTGER4, ANKRD20A9P, NAMPT, RGPD1, ZNF785, TSPOAP1, ARHGAP15, CDKN1C, GZMK,
KCNH8, LOC284513, SLAMF7, RSAD2, TCL1A, TCAP, PDK4, FNBP1, LAG3, LINC02915, LOC100294341, NDUFB8, RTP4, PROK2, KANSL1-AS1, MYOG, FLJ38717, GPR65, PCLAF, NUP43, PYHIN1, MIR181A2HG, PFKFB3, GPRASP2, YBX1P2,
IFIT3, GFOD1, LAIR2, TRBV25-1, SESN1, CXCL9, ATP2B1-AS1, CIMAP1B, DYNLT1, RAMP2-AS1, C10orf95, S1PR5, CLIC3, ZCCHC18, H4C6, GZMA, ITM2A, CDKAL1, VMP1, GSAP, LINC01355, TBX21, USP53, TMEM151A, LARP7,
FGFBP2, LOC100507153, GPR171, HOTAIRM1, NKAPP1, TSIX, TMEM63C, TRGV5, ADRB2, LOC100506501, NKG7, H2BC8, FOLR3, PHGR1, RTL6, IL2RB, CARINH, RPS24, LEF1-AS1, EGR1, LOC729732, KLRG1, RUNX3, LHB, MS4A7,
MIR101-1, OAS3, TKTL1, IGLV1-36, SLC35E2A, SIGLEC10, TCF15, CTF1, LAP3, BOK, TCF7L2, XCL1, CEP78, CD160, ZDHHC23, FLJ21369, CXCR6, CMPK2, ADGRG1, LOC100507168, SERPINB9, SNAPC2, SLFN12, MC1R, RGS1,
XIST, ID2B, LOC100507281, DIPK1A, GTF2H2, HLA-DQB1, ISG15, FCGR3B, HCG27, CX3CR1, DUOXA2, HDHD5-AS1, IFI6, FPR1, BROX, LOC285628, PARP8, PGGHG, IFIT2, LOC100507273, IFI44L, HCAR3, LOC157860, ZNF302, H4C3,
VMO1, LOC100510697, AKR1C3, GTF2H2C, EPSTI1, XCL2, XAF1, TTTY14, HERC5, PHF11, CST7, THUMPD3-AS1, ZNF793, LRRC75A, ICAM4, IFI35, FBXO6, NAPSB, SERPINB9P1, ZNF267, IGHE, SYTL2, TAF15, EOMES, CMC1,
FLJ12120, H2BC15, SCO2, EGR2, SUGCT, TAPT1-AS1, SLC25A20, GBP2, ALDH8A1, GBP3, GZMH, TARP, ENPP5, PRSS23, CD96, LOC285812, PATL2, CCL5, TIFAB, FAM110D, FAM85A, SOD3, PTGER2, NAIP, GTF2H2B,
POLR2J2, LINC00865, LOC100128751, RPS26, CXCL10, LOC100288507, TMEM38A, KLRF1, RHOV, TOGARAM2, LOC100507625, THOC3, POLR2J3, GBP1, C8orf44, C3orf22, LOC643733, MGC24103, STAT4, MS4A4A, PDGFD, PRF1, SUZ12P1, TGFBR3, KLRB1,
CXCR4, P2RY14, MT2A, ADM, LOC145474, H2AC17, GNLY, KLRC1, ASAP1-IT1, LOC100289333, BARX1, PLPPR3, IDO1, IGHG2, IGLL1, A2M-AS1, LOC100507025, GZMB, CCL3, ZNF683, PLGLA, FAM81B, H2AC8, LOC100134822, SCARNA17,
ADGRE3, CYAT1, ANKRD20A11P, ARL17A, SCUBE1, MAP4K3, LOC728613, MYBL1, HAO2, IL1B, LOC100130360, ARL17B, PMS2P9, DDX60, KLRK1, FCGR3A, BAX, ZNF738, CCZ1B, ANXA2R, H2AC7, LOC339988, TNFAIP3, SPON2, AQP9,
MAP3K8, LOC100289026, CCL4, PARP12, PLGLB1, LRRN3, CYP11B2, NEAT1, IFNG, UTS2, GBP5, MIR23AHG, LOC100510495, LOC100270804, IL18RAP, IKZF3, IFIT1, KLRC3, LOC100506162, AMFR, LTB4R2
